MGS531 Human mixed male female iPS cell derived mesoangioblasts HIDEMs v adult skel muscle mesoangioblasts GSE36098
Homo sapiens, Enrichr library SysMyo Muscle Gene Sets

Study: GSE36098
Set type: genes differentially expressed in disease samples or models against controls
Resource: http://sys-myo.rhcloud.com/

Up-regulated or higher (134):
- AFAP1 (actin filament associated protein 1)
- ALYREF (Aly/REF export factor)
- ANXA3 (annexin A3)
- ARHGDIB (Rho GDP dissociation inhibitor beta)
- ATAT1 (alpha tubulin acetyltransferase 1)
- ATP10D (ATPase phospholipid transporting 10D (putative))
- AURKB (aurora kinase B)
- BCAT1 (branched chain amino acid transaminase 1)
- BCL11A (BCL11 transcription factor A)
- BEX2 (brain expressed X-linked 2)
- BFSP1 (beaded filament structural protein 1)
- C17orf75 (chromosome 17 open reading frame 75)
- C1orf198 (chromosome 1 open reading frame 198)
- CADM1 (cell adhesion molecule 1)
- CAP2 (cyclase associated actin cytoskeleton regulatory protein 2)
- CDC34 (cell division cycle 34, ubiquitin conjugating enzyme)
- CDKN1C (cyclin dependent kinase inhibitor 1C)
- CELSR2 (cadherin EGF LAG seven-pass G-type receptor 2)
- CEP72 (centrosomal protein 72)
- CHKA (choline kinase alpha)
- CNN1 (calponin 1)
- CORO2A (coronin 2A)
- CRIM1-DT (CRIM1 divergent transcript)
- DAW1 (dynein assembly factor with WD repeats 1)
- DCHS1 (dachsous cadherin-related 1)
- DFFB (DNA fragmentation factor subunit beta)
- DIPK1B (divergent protein kinase domain 1B)
- DISC1 (DISC1 scaffold protein)
- DLG3 (discs large MAGUK scaffold protein 3)
- ELAVL1 (ELAV like RNA binding protein 1)
- EPCAM (epithelial cell adhesion molecule)
- EXOC6 (exocyst complex component 6)
- F2RL2 (coagulation factor II thrombin receptor like 2)
- FDFT1 (farnesyl-diphosphate farnesyltransferase 1)
- FILIP1L (filamin A interacting protein 1 like)
- FLNB (filamin B)
- FLT1 (fms related receptor tyrosine kinase 1)
- GATA3 (GATA binding protein 3)
- GLIS1 (GLIS family zinc finger 1)
- GNAZ (G protein subunit alpha z)
- GPC2 (glypican 2)
- HEY1 (hes related family bHLH transcription factor with YRPW motif 1)
- HMGB3 (high mobility group box 3)
- HNRNPC (heterogeneous nuclear ribonucleoprotein C)
- HYI (hydroxypyruvate isomerase (putative))
- IGF2 (insulin like growth factor 2)
- IGF2BP3 (insulin like growth factor 2 mRNA binding protein 3)
- ILF2 (interleukin enhancer binding factor 2)
- INPPL1 (inositol polyphosphate phosphatase like 1)
- ITM2C (integral membrane protein 2C)
- ITPRID2 (ITPR interacting domain containing 2)
- KDM1A (lysine demethylase 1A)
- KDM2B (lysine demethylase 2B)
- KIF21B (kinesin family member 21B)
- KRT80 (keratin 80)
- L3MBTL3 (L3MBTL histone methyl-lysine binding protein 3)
- LBR (lamin B receptor)
- LIN52 (lin-52 DREAM MuvB core complex component)
- LINC01291 (long independently transcribed non-coding RNA 1291)
- LMNB1 (lamin B1)
- LYL1 (LYL1 basic helix-loop-helix family member)
- MAB21L2 (mab-21 like 2)
- MAGED2 (MAGE family member D2)
- MAML3 (mastermind like transcriptional coactivator 3)
- MAPK8 (mitogen-activated protein kinase 8)
- MEX3A (mex-3 RNA binding family member A)
- MSH2 (mutS homolog 2)
- NCKAP5 (NCK associated protein 5)
- NDRG4 (NDRG family member 4)
- NECTIN3 (nectin cell adhesion molecule 3)
- NEDD9 (neural precursor cell expressed, developmentally down-regulated 9)
- NFE2L3 (NFE2 like bZIP transcription factor 3)
- NOX4 (NADPH oxidase 4)
- NT5DC2 (5'-nucleotidase domain containing 2)
- NTHL1 (nth like DNA glycosylase 1)
- OSBPL9 (oxysterol binding protein like 9)
- OXSR1 (oxidative stress responsive kinase 1)
- PARP16 (poly(ADP-ribose) polymerase family member 16)
- PAWR (pro-apoptotic WT1 regulator)
- PDE1C (phosphodiesterase 1C)
- PFAS (phosphoribosylformylglycinamidine synthase)
- PGBD2 (piggyBac transposable element derived 2)
- PJA1 (praja ring finger ubiquitin ligase 1)
- PLA2G7 (phospholipase A2 group VII)
- PLAGL2 (PLAG1 like zinc finger 2)
- PLEKHG4B (pleckstrin homology and RhoGEF domain containing G4B)
- PM20D2 (peptidase M20 domain containing 2)
- PPM1D (protein phosphatase, Mg2+/Mn2+ dependent 1D)
- PTGS1 (prostaglandin-endoperoxide synthase 1)
- RAB11FIP1 (RAB11 family interacting protein 1)
- RAB9B (RAB9B, member RAS oncogene family)
- RAC3 (Rac family small GTPase 3)
- REC8 (REC8 meiotic cohesin complex component)
- RGS19 (regulator of G protein signaling 19)
- RHOJ (ras homolog family member J)
- RP11-283I3.6
- RP11-529E10.6
- SCAND3 (SCAN domain containing 3)
- SENP7 (SUMO specific peptidase 7)
- SFTA1P (surfactant associated 1, lncRNA)
- SKIDA1 (SKI/DACH domain containing 1)
- SLC2A8 (solute carrier family 2 member 8)
- SMARCA1 (SNF2 related chromatin remodeling ATPase 1)
- SNRK (SNF related kinase)
- ST7-AS1 (ST7 antisense RNA 1)
- STARD4 (StAR related lipid transfer domain containing 4)
- TACC2 (transforming acidic coiled-coil containing protein 2)
- TAF5 (TATA-box binding protein associated factor 5)
- TFAP2C (transcription factor AP-2 gamma)
- TLR2 (toll like receptor 2)
- TM4SF18 (transmembrane 4 L six family member 18)
- TMTC4 (transmembrane O-mannosyltransferase targeting cadherins 4)
- TP53 (tumor protein p53)
- TRIL (TLR4 interactor with leucine rich repeats)
- TRIM14 (tripartite motif containing 14)
- TRIM62 (tripartite motif containing 62)
- TSPAN14 (tetraspanin 14)
- TSPYL4 (TSPY like 4)
- TTYH3 (tweety family member 3)
- TUBB2B (tubulin beta 2B class IIb)
- TWIST1 (twist family bHLH transcription factor 1)
- UPF3B (UPF3B regulator of nonsense mediated mRNA decay)
- VANGL2 (VANGL planar cell polarity protein 2)
- WNK3 (WNK lysine deficient protein kinase 3)
- WNK4 (WNK lysine deficient protein kinase 4)
- ZBTB33 (zinc finger and BTB domain containing 33)
- ZCCHC17 (zinc finger CCHC-type containing 17)
- ZCCHC3 (zinc finger CCHC-type containing 3)
- ZNF184 (zinc finger protein 184)
- ZNF232 (zinc finger protein 232)
- ZNF512B (zinc finger protein 512B)
- ZNF608 (zinc finger protein 608)
- ZNF827 (zinc finger protein 827)
- ZSCAN2 (zinc finger and SCAN domain containing 2)
